Gene set: CPC019 MCF7 24H-BRD-K48388979-10.0
Species: Homo sapiens
Database: Enrichr library LINCS L1000 Chem Pert
Set type: genes differentially expressed after treatment with a drug or compound
Resource: https://clue.io/

Up-regulated or higher (10):
APEH, ART3, C1orf56, DTNB, FAM50A, IL16, ITGA2B, SPICE1, ST8SIA2, TALDO1

Down-regulated or lower (27):
- ARHGAP35 (Rho GTPase activating protein 35)
- ARID1A (AT-rich interaction domain 1A)
- ARMC1 (armadillo repeat containing 1)
- BACE2 (beta-secretase 2)
- BAZ2A (bromodomain adjacent to zinc finger domain 2A)
- BCLAF1 (BCL2 associated transcription factor 1)
- BSPRY (B-box and SPRY domain containing)
- CCL5 (C-C motif chemokine ligand 5)
- CSGALNACT2 (chondroitin sulfate N-acetylgalactosaminyltransferase 2)
- CXCR3 (C-X-C motif chemokine receptor 3)
- EHMT1 (euchromatic histone lysine methyltransferase 1)
- EN1 (engrailed homeobox 1)
- FGFR2 (fibroblast growth factor receptor 2)
- GTSE1 (G2 and S-phase expressed 1)
- HMGCR (3-hydroxy-3-methylglutaryl-CoA reductase)
- IGHM (immunoglobulin heavy constant mu)
- IL1R1 (interleukin 1 receptor type 1)
- INPP1 (inositol polyphosphate-1-phosphatase)
- LSR (lipolysis stimulated lipoprotein receptor)
- MNAT1 (MNAT1 component of CDK activating kinase)
- PIK3C2B (phosphatidylinositol-4-phosphate 3-kinase catalytic subunit type 2 beta)
- SMARCA4 (SWI/SNF related BAF chromatin remodeling complex subunit ATPase 4)
- TSPAN6 (tetraspanin 6)
- ZNF783 (zinc finger protein 783)
- ZNF79 (zinc finger protein 79)
- ZNHIT2 (zinc finger HIT-type containing 2)
- ZNHIT6 (zinc finger HIT-type containing 6)
